BRD-K49328571_dasatinib_HT29_24_h_0.04_um
Homo sapiens, Harmonizome dataset LINCS L1000 CMAP Signatures of Differentially Expressed Genes for Small Molecules

Set type: small molecule perturbation
Association: gene-small molecule associations by differential expression of gene following small molecule perturbation
Measurement: gene expression by L1000 assay

Increased expression (181):
1060P11.3, ABAT, ABHD2, ACKR3, ADAMTS1, AGT, AHNAK2, ALDH1A1, ALOX5AP, AMACR, AMIGO2, ANK3, ANXA3, ANXA4, ARHGAP32, ARMCX1, ASS1, ATP8A1, ATP9A, AUTS2, BAD, BASP1, BBS1, BTG1, BTG2,
C14orf132, CA12, CALML4, CAPN3, CCDC92, CCND2, CCNG1, CCNG2, CD24, CDH1, CDKN1C, CEACAM6, CFB, CITED2, CLCA1, CLDN18, CRISP3, CSGALNACT1, CTSG, CTSH, DAB2, DDX17, DDX3Y, DEFB1, DIAPH2,
DNAJB2, DSP, EIF1AY, ELF1, EPHX1, ERBB2, ERBB3, FAXDC2, FBXO11, FCGBP, FGFR2, FHL1, FOXO3, FOXO4, FXYD2, GAS1, GDF15, GNAS, GNG11, GPNMB, GPX3, GREM1, GRN, GSN, HAL,
HERC6, IARS2, IFI27, IFIT1, IFITM1, IFITM3, IFT57, INAVA, JUN, KCNK1, KDM5D, KLF4, KLF5, KRT7, LCN2, LEFTY1, LGALS3, LGALS3BP, LGMN, LXN, LY75, MAOA, MARCKSL1, MGP, MINDY1,
MTSS1, MVP, NEDD9, NEFL, NFIB, NUPR1, OPTN, ORAI3, PBXIP1, PCCA, PDLIM5, PDZK1IP1, PDZRN3, PEBP1, PEG10, PERP, PFKL, PHYH, PLCB4, PNMA2, PPIC, PROM1, PRUNE2, PTGIS, PYCARD,
QPRT, RAB11FIP1, RAB40B, RAP2A, RARRES1, REG1A, RNASE1, RPS11, RPS4Y1, RTN3, S100A11, S100P, SELENBP1, SELENOP, SERPINA1, SESN1, SGK1, SHANK2, SLC44A4, SLPI, SNAP25, SORL1, SOX4, SOX9, SPATA20,
SPINK1, SQSTM1, SSR4, STAG3, SUCLG2, SYNE2, TACSTD2, TARP, TBC1D4, TCEAL4, TCN1, TGFBR3, THBS2, TM9SF2, TMT1A, TMX4, TNFSF10, TNS1, TOX3, TRAPPC6A, TRIM2, TSPAN1, TUBA1A, TXNIP, UCHL1,
USH1C, USP22, VAT1, VDAC1, WDTC1, WFDC2

Decreased expression (141):
- ADAM28 (ADAM metallopeptidase domain 28)
- ALB (albumin)
- AMD1 (adenosylmethionine decarboxylase 1)
- ANXA1 (annexin A1)
- APOC1 (apolipoprotein C1)
- AQP1 (aquaporin 1 (Colton blood group))
- AREG (amphiregulin)
- ARPP19 (cAMP regulated phosphoprotein 19)
- ASNS (asparagine synthetase (glutamine-hydrolyzing))
- BARD1 (BRCA1 associated RING domain 1)
- BIRC3 (baculoviral IAP repeat containing 3)
- BLMH (bleomycin hydrolase)
- BTG3 (BTG anti-proliferation factor 3)
- C6orf62 (chromosome 6 open reading frame 62)
- CA2 (carbonic anhydrase 2)
- CD34 (CD34 molecule)
- CD36 (CD36 molecule (CD36 blood group))
- CD58 (CD58 molecule)
- CD59 (CD59 molecule (CD59 blood group))
- CDC25A (cell division cycle 25A)
- CDC42 (cell division cycle 42)
- CDC6 (cell division cycle 6)
- CENPU (centromere protein U)
- CHI3L1 (chitinase 3 like 1)
- CHST2 (carbohydrate sulfotransferase 2)
- CILP (cartilage intermediate layer protein)
- CLC (Charcot-Leyden crystal galectin)
- CLGN (calmegin)
- CLU (clusterin)
- COL4A5 (collagen type IV alpha 5 chain)
- COPS4 (COP9 signalosome subunit 4)
- CPE (carboxypeptidase E)
- CREB1 (cAMP responsive element binding protein 1)
- CSTA (cystatin A)
- CTNNAL1 (catenin alpha like 1)
- CXCL14 (C-X-C motif chemokine ligand 14)
- CXCL9 (C-X-C motif chemokine ligand 9)
- CYCS (cytochrome c, somatic)
- DLX2 (distal-less homeobox 2)
- DNAJC12 (DnaJ heat shock protein family (Hsp40) member C12)
- DTL (denticleless E3 ubiquitin protein ligase adapter)
- DUSP6 (dual specificity phosphatase 6)
- EFEMP1 (EGF-like fibulin extracellular matrix protein 1)
- ENDOD1 (endonuclease domain containing 1)
- EREG (epiregulin)
- EZH2 (enhancer of zeste 2 polycomb repressive complex 2 subunit)
- FABP5 (fatty acid binding protein 5)
- FKBP5 (FKBP prolyl isomerase 5)
- FOSL1 (FOS like 1, AP-1 transcription factor subunit)
- GBP1 (guanylate binding protein 1)
- GINS2 (GINS complex subunit 2)
- GJA1 (gap junction protein alpha 1)
- GLRX2 (glutaredoxin 2)
- GRIA2 (glutamate ionotropic receptor AMPA type subunit 2)
- GTPBP8 (GTP binding protein 8)
- H2BC8 (H2B clustered histone 8)
- HBB (hemoglobin subunit beta)
- HBEGF (heparin binding EGF like growth factor)
- HIGD1A (HIG1 hypoxia inducible domain family member 1A)
- HLA-DQA1 (major histocompatibility complex, class II, DQ alpha 1)
- HLA-DQB1 (major histocompatibility complex, class II, DQ beta 1)
- HMGB2 (high mobility group box 2)
- HOPX (HOP homeobox)
- HPRT1 (hypoxanthine phosphoribosyltransferase 1)
- HSPA6 (heat shock protein family A (Hsp70) member 6)
- HSPH1 (heat shock protein family H (Hsp110) member 1)
- ID1 (inhibitor of DNA binding 1)
- ID3 (inhibitor of DNA binding 3)
- IER5 (immediate early response 5)
- IFRD2 (interferon related developmental regulator 2)
- IGF2BP3 (insulin like growth factor 2 mRNA binding protein 3)
- IGHM (immunoglobulin heavy constant mu)
- IL13RA2 (interleukin 13 receptor subunit alpha 2)
- IL17RB (interleukin 17 receptor B)
- IRF1 (interferon regulatory factor 1)
- ITGA4 (integrin subunit alpha 4)
- KRT16 (keratin 16)
- KRT17 (keratin 17)
- KRT23 (keratin 23)
- LPAR1 (lysophosphatidic acid receptor 1)
- LPAR6 (lysophosphatidic acid receptor 6)
- LSM1 (LSM1 homolog, mRNA degradation associated)
- LTF (lactotransferrin)
- MALL (mal, T cell differentiation protein like)
- ME1 (malic enzyme 1)
- MEF2C (myocyte enhancer factor 2C)
- MELK (maternal embryonic leucine zipper kinase)
- MMP9 (matrix metallopeptidase 9)
- MRPS16 (mitochondrial ribosomal protein S16)
- MSH6 (mutS homolog 6)
- MTERF3 (mitochondrial transcription termination factor 3)
- MYBL1 (MYB proto-oncogene like 1)
- MYBPC1 (myosin binding protein C1)
- NELL2 (neural EGFL like 2)
- NETO2 (neuropilin and tolloid like 2)
- NPTX2 (neuronal pentraxin 2)
- NRGN (neurogranin)
- ODC1 (ornithine decarboxylase 1)
- PAWR (pro-apoptotic WT1 regulator)
- PDCD10 (programmed cell death 10)
- PDE4DIP (phosphodiesterase 4D interacting protein)
- PDLIM1 (PDZ and LIM domain 1)
- PLAT (plasminogen activator, tissue type)
- POLE2 (DNA polymerase epsilon 2, accessory subunit)
- PPBP (pro-platelet basic protein)
- PRKAR2B (protein kinase cAMP-dependent type II regulatory subunit beta)
- PRPF4 (pre-mRNA splicing tri-snRNP complex factor PRPF4)
- PXMP2 (peroxisomal membrane protein 2)
- RALA (RAS like proto-oncogene A)
- RBM34 (RNA binding motif protein 34)
- RBP1 (retinol binding protein 1)
- RDX (radixin)
- RFC5 (replication factor C subunit 5)
- RPA3 (replication protein A3)
- RRM2 (ribonucleotide reductase regulatory subunit M2)
- SCG2 (secretogranin II)
- SCGB2A2 (secretoglobin family 2A member 2)
- SDC2 (syndecan 2)
- SERPINA5 (serpin family A member 5)
- SLC20A1 (solute carrier family 20 member 1)
- SLC5A3 (solute carrier family 5 member 3)
- SLN (sarcolipin)
- SMAD1 (SMAD family member 1)
- SMAD3 (SMAD family member 3)
- SNAI2 (snail family transcriptional repressor 2)
- SPINK2 (serine peptidase inhibitor Kazal type 2)
- SRM (spermidine synthase)
- TCIM (transcriptional and immune response regulator)
- TCTN1 (tectonic family member 1)
- THY1 (Thy-1 cell surface antigen)
- TM4SF1 (transmembrane 4 L six family member 1)
- TMEM158 (transmembrane protein 158)
- TMEM70 (transmembrane protein 70)
- TMEM97 (transmembrane protein 97)
- TMPO (thymopoietin)
- TNFAIP6 (TNF alpha induced protein 6)
- TRH (thyrotropin releasing hormone)
- TRIB2 (tribbles pseudokinase 2)
- TUBB2A (tubulin beta 2A class IIa)
- WNT5A (Wnt family member 5A)
- XIST (X inactive specific transcript)
